Cd8 Lcmv Infection Wt GSE111143 2
Mus musculus, Enrichr library RNAseq Automatic GEO Signatures Mouse

Study: GSE111143
Set type: genes differentially expressed between conditions of a GEO RNA-seq study

Up-regulated or higher (250):
Actb, N4bp1, Myo1f, Xdh, Ildr1, Pclaf, Dapk2, Kcnab2, Ncald, Nsmaf, 5830417I10Rik, Anxa4, Anxa1, H2bc8, Sh2d1a, Osbpl3, Acsbg1, Tpm3, Gfod1, Cxcr3, Il12rb2, Bub1, Batf, H3c3, Rap2a,
Itgax, Ern1, Med12l, Dock5, S100a4, Padi2, Gimap7, Dusp5, Apobec2, St3gal6, Tspo, Bscl2, Borcs7, Lmnb1, Ttc39c, Nhsl2, Tmsb4x, H2-Q10, Tbx21, Smc2, Trbv29, Adprh, Gem, Spn, Stmn1,
Nbeal2, Mapre2, Rgs3, Ptms, Errfi1, S1pr5, S100a10, Tnfrsf9, Sdcbp2, Nipal3, Rpl29, Eomes, Ifngr1, Ccnb2, Klrk1, Abcb1a, Cmklr1, Txnrd1, H2bc4, H1f2, Prf1, Ifitm10, H2bc15, Endod1, Itga4,
Lime1, Atp8b4, Ccr2, Adora2a, H1f3, Phf11b, B4galt5, Cdk1, Il18rap, Arsb, Il12rb1, Smpdl3b, Klrg1, Ctla2b, Hip1, Runx2, Gapdh, Snx10, Ccna2, Cd52, Serpinb9, Gbp3, Ttc39b, Ptpn13, Pik3ap1,
Golm1, Prex1, Cep55, Crot, Itgal, Prc1, H2bc11, Nusap1, Sytl3, Hmmr, Apaf1, Gna15, Klrc1, Cdca2, Glipr2, Ahnak, Bcl2a1b, Lamc1, Actg1, F2r, Slamf7, Niban1, Nsd2, Kif15, Reep5,
Selplg, Efhd2, Ctla2a, H2-Q7, Stx11, Rpa2, Top2a, Wdr95, Ide, Dnajc15, Entpd1, Gdf11, H2bc24, H2bc22, Birc5, Hdhd5, Vim, Fhl2, Bhlhe40, Slc2a3, Ca5b, Tmem163, Myl6, Prr13, Icos,
Serpinb6b, Nde1, Casp7, Ccr5, Phf11a, Cenpe, Baiap3, Adap1, Ttc7b, Zyx, Alcam, Atxn1, Kif14, Arhgap26, Plaat3, Pglyrp1, Nkg7, Itgb2, Gvin2, Ccl5, Fasl, Kpna2, H2bc9, Klrc2, Fyn,
Pttg1, Havcr2, H3c2, H1f5, Ncapg2, Nuf2, Ckap2l, Ly6c2, Aspm, Pycard, Ckap2, Ms4a6d, Krtcap2, S100a6, H2bc6, Ncaph, Heatr9, Id2, Pogk, H1f4, Plek, Gzma, Pfkp, Sytl2, Emp3,
Cx3cr1, Ncapg, Gzmk, Sh2d2a, Tpx2, Chsy1, Racgap1, Capn2, E2f2, Laptm5, Prdm1, S100a13, H2bc3, Gimap4, Rrm2, Hopx, Lgals3, Stil, Sh3bgrl3, Wfikkn2, Gnptab, Ddx28, Itga1, Cd48, Lpin1,
Ggh, Rnf166, Pik3cg, Lrrk1, Gsap, As3mt, Dgkh, L1cam, H4c6, Ppm1j, Ctsd, Kif11, Zeb2, H2bc14, Sgk1, Septin11, Gzmb, Crip1, Pxylp1, H2-Q6, Lgals1, Gng2, Cxcr6, Ube2g2, Smyd1

Down-regulated or lower (250):
Ms4a1, Man2a2, Igha, Abca3, Sipa1l2, Cd72, Marchf1, Tdrp, Cd180, Gm13394, Cd55, Slc12a7, Ciita, Gatm, Afap1, Filip1l, Mmp16, Pik3ip1, Abca1, Gm10709, Prmt3, Btla, Xkrx, BC106179, Qtrt2,
Hexa, Thada, H2-Ob, Cd300lf, Trdc, Cacna1e, Pacsin1, Rapgef4, Itgae, Sgk3, Ahr, Elovl6, Zbtb20, Bcl11a, Appl2, Acvr1b, P2rx7, Trib2, Plbd1, Slc11a2, Ifngr2, Chst15, Pprc1, Trpm2, Slc6a19,
Trbv13-3, Ift80, Actn1, Il7r, Slfn5, Sesn1, Cd2ap, Baz2b, Myc, Dzip1, Dennd2d, Amigo2, Kdm5b, Srm, Rpl12, Kit, Blnk, Pecam1, Bcar3, Socs3, Tnfrsf26, Ssh2, Atxn2, Cyth3, Inpp4b,
Socs5, Ralgps2, Il4ra, Ccr7, Tcf4, Ephx1, Plscr3, Jakmip1, Cr2, Scml4, Ltb, Ebf1, Kbtbd11, St6gal1, Patj, Spire1, Gm20696, Gm10182, Angptl1, Trat1, Parp8, Tcf7, Sh3bp5, Mef2c, Gm15772,
Eps8l1, Maml3, Sh3pxd2a, Kcna2, Wdr12, Sema4b, Cpne4, Ttc3, Cd22, Nckap5l, Lrrc1, Bcl9, Igfbp4, Tlr7, Grk3, Dntt, Ampd3, Trav14-1, Aqp1, Taf4b, Arhgef11, Ccr9, Ackr2, Sgms1, Hcrtr2, Kctd12,
Gpr146, Metap1d, Lrrk2, Sele, Rgs10, Sh2b3, Polr1b, H2-Aa, Cxxc5, Sesn3, Scart2, Mgrn1, RP24-447D19.3, Smad1, Tet1, Bach2, N4bp2, Slc28a2b, Pdk1, Sell, Ccdc88a, Ca2, Adpgk, Ifrd2, Arhgap24,
Tmem108, Arrb1, Dapl1, Dapk1, Sox4, Adam23, Rnf122, Apoe, Ighd, Ighj4, Ptpn14, Tgtp1, Lrrc18, Bank1, Ca1, Gbp10, Treml2, Ighv7-1, H2-Ab1, Rflnb, H2-Eb1, Cd79b, Atad3a, Gm8210, P2rx4,
Zbtb18, 2410002F23Rik, RP24-78F23.1, Gbp11, Ppm1l, Ext1, Dph5, Ccnb1ip1, Degs2, Rgcc, Psd3, Cd74, Zhx2, Tlr1, Slc40a1, Vipr1, Gtf2ird1, Usp28, Rcsd1, Mturn, H2-DMb1, Gnl3, Evl, Plekha1, Cnr2,
Tnfsf8, Csf1r, Rasgef1b, Trf, Vcam1, Aadacl2fm2, Abhd15, Ermap, Gm13841, Sox6, Rere, Abcg1, Znrf1, Rps3a2, Abcb4, Tpm3-rs7, Pals1, Mdn1, Slc16a5, Ighm, Insr, Chst3, Wdfy4, Gga2, St8sia1,
Arhgap5, Tanc1, Lyn, Tnfaip2, Ttc27, Il6st, Aff3, Acp3, Lmo2, Rnf144a, Nedd4l, Trio, Snx30, Mybbp1a, Tha1, Myb, Tbc1d9, Slc16a10, Slc43a2, Wnt5b, Nsg2, Il6ra, Niban3, Cd7
